# SIAH2

Organism: Homo sapiens
Source: Harmonizome dataset CM4AI KOLF21J CRISPRi Gene Perturbation Atlas
Set type: gene perturbation
Association: gene-gene perturbation associations by differential expression of gene A following perturbation of gene B
Measurement: gene expression by RNA-seq

siah E3 ubiquitin protein ligase 2. This gene encodes a protein that is a member of the seven in absentia homolog (SIAH) family. The protein is an E3 ligase and is involved in ubiquitination and proteasome-mediated degradation of specific proteins. The activity of this ubiquitin ligase has been implicated in regulating cellular response to hypoxia. [provided by RefSeq, Jul 2008] (NCBI Entrez Gene Database, 6478)

Increased expression (268):
NPPC, CSTL1, ARHGAP39, LILRB3, MEI1, TUBB1, LBP, TNFSF13, SLC23A3, TRIM73, ARHGEF15, UNC45B, GJB3, DUSP15, PDZD9, CYP2A13, SPINK6, HCRTR1, PGAM4, TSGA13, WNT3A, DGAT2L6, OSGIN1, KRT27, CCNB3,
IL5RA, FAM221B, SUSD2, TRPV2, B3GNT4, ATOH1, ATOH7, SLC39A12, MYO1A, ZAP70, THSD1, SP6, SPACA7, TPPP, ITIH6, NT5E, LRRC63, GNRH1, TRPV3, CA9, ABCG4, PCDH8, RPL3L, USP50, RDH11,
C9orf152, TINCR, TMEM82, LGI1, C12orf42, CATSPERT, FAM228A, F5, FBXO28, TMEM119, GDF6, SHC4, MPPED1, GTSF1, CDSN, EXOC3L1, STK25, SRPK3, ADRB3, CEACAM5, SPMIP11, EXOC1L, ZNF593OS, FYB1, HAO2,
RAG2, GPR34, MYH2, PLN, EDRF1, TAF9B, INSRR, TBX6, PDE1B, TBX20, SCARA5, NRN1, AKAP3, ZNF517, IL4I1, LURAP1L, DNAJC5G, MAPRE2, USP26, CHRND, ISM2, DDX47, IL12RB1, TLR6, TLR1,
FSBP, ZIC4, FAM178B, OR8D4, TNFRSF17, EDAR, LTBP2, PCDHB13, SCRG1, SCGN, FAM9B, MFSD6L, DNAH10, NLRC4, LYG2, AQP4, CYP2C18, LDLRAD2, CTAGE9, AMOTL2, KLF1, KLF4, ADGRL4, CLIC5, KCNK4,
KRT15, SKA2, HS3ST5, C17orf107, MBOAT4, CABP7, CCDC27, LRRC43, GFI1B, TMEM132D, OLFML1, MEGF10-DT, GPHA2, EVPLL, RUMY3, BAP1, P2RX2, PATE4, APOB, TEX12, CTXN3, ABCB1, TF, AGXT2, FOXE3,
HCLS1, NPFFR1, TMPPE, CSDC2, TCP11X2, FIBIN, SLC17A8, RGS4, CAGE1, TPTE2, DRD3, FGR, BOLL, ACRBP, FAM81B, NXF2, APOL1, ZPBP, ZNF831, TMPRSS12, RNASEL, MOBP, GGN, RAD9B, RGPD5,
GOLGA8J, OXER1, TAS2R46, SMPD1, APOL6, RDH16, PRSS57, GBX2, CHST5, KRTAP5-2, AGR2, C10orf105, FZD1, PRSS21, OTOGL, ABCA12, TECRL, DBH, MIXL1, ECHS1, PODN, SENP2, FOXA2, ITGB8, STXBP3,
ZNF519, MSN, GPR155, USH2A, SNRNP25, CRYGN, PPEF1, FCHO2, ALDH16A1, ACOT9, IL17RB, NXPE3, STX8, PPP2R2A, FPGT, PPP1R1C, MPST, THUMPD1, PCGF3, KATNIP, RHOC, PFN2, C17orf58, FTSJ1, KLF12,
VPS45, B3GNT7, UTRN, RIPK1, GPR160, QSOX1, VIPAS39, MRPL27, DBNDD1, ZZZ3, ITGA7, EPS15, SBNO2, SPATA6, TUB, DOP1B, NFIL3, CACNA2D3, NDUFA5, DRC8, RAB12, KLHL21, TRAPPC14, UACA, COL4A1,
SH3BP2, POLR3C, EMC7, RALGAPA1, ANKAR, CUTA, ZNF326, RALGAPB, ZCCHC9, VSTM4, TUBB6, NPFFR2, TACC2, PRKAR2B, DHTKD1, FLRT1, ZNF296, DNAJC27

Decreased expression (138):
- CXCL2 (C-X-C motif chemokine ligand 2)
- ARGFX (arginine-fifty homeobox)
- ULBP3 (UL16 binding protein 3)
- CASR (calcium sensing receptor)
- LOC107986837 (uncharacterized LOC107986837)
- IL18BP (interleukin 18 binding protein)
- HLF (HLF transcription factor, PAR bZIP family member)
- MAP4K1 (mitogen-activated protein kinase kinase kinase kinase 1)
- STKLD1 (serine/threonine kinase like domain containing 1)
- C17orf100 (chromosome 17 open reading frame 100)
- WFDC10B (WAP four-disulfide core domain 10B)
- RFX4 (regulatory factor X4)
- CCDC120 (coiled-coil domain containing 120)
- BMI1 (BMI1 proto-oncogene, polycomb ring finger)
- DUSP26 (dual specificity phosphatase 26)
- NGF (nerve growth factor)
- STK11IP (serine/threonine kinase 11 interacting protein)
- CMTM2 (CKLF like MARVEL transmembrane domain containing 2)
- SLC24A4 (solute carrier family 24 member 4)
- CILP2 (cartilage intermediate layer protein 2)
- LTBR (lymphotoxin beta receptor)
- NUDT18 (nudix hydrolase 18)
- PNMA2 (PNMA family member 2)
- OR6A2 (olfactory receptor family 6 subfamily A member 2)
- SH2D7 (SH2 domain containing 7)
- NLRP10 (NLR family pyrin domain containing 10)
- RPS19BP1 (ribosomal protein S19 binding protein 1)
- SFTPB (surfactant protein B)
- CACNA1F (calcium voltage-gated channel subunit alpha1 F)
- ABI3BP (ABI family member 3 binding protein)
- RAPGEFL1 (Rap guanine nucleotide exchange factor like 1)
- WAS (WASP actin nucleation promoting factor)
- RNASE1 (ribonuclease A family member 1, pancreatic)
- FUCA1 (alpha-L-fucosidase 1)
- CNTNAP3 (contactin associated protein family member 3)
- RUNDC3A (RUN domain containing 3A)
- SPX (spexin hormone)
- NCF2 (neutrophil cytosolic factor 2)
- BRICD5 (BRICHOS domain containing 5)
- AP1G2 (adaptor related protein complex 1 subunit gamma 2)
- FBXL14 (F-box and leucine rich repeat protein 14)
- GARS1 (glycyl-tRNA synthetase 1)
- PHETA1 (PH domain containing endocytic trafficking adaptor 1)
- NAA80 (N-alpha-acetyltransferase 80, NatH catalytic subunit)
- INCA1 (inhibitor of CDK, cyclin A1 interacting protein 1)
- TP63 (tumor protein p63)
- IGSF5 (immunoglobulin superfamily member 5)
- APOBEC2 (apolipoprotein B mRNA editing enzyme catalytic subunit 2)
- KARS1 (lysyl-tRNA synthetase 1)
- PC (pyruvate carboxylase)
- TMEM256 (transmembrane protein 256)
- CHMP5 (charged multivesicular body protein 5)
- PSMB9 (proteasome 20S subunit beta 9)
- CCDC194 (coiled-coil domain containing 194)
- PCSK2 (proprotein convertase subtilisin/kexin type 2)
- CDC34 (cell division cycle 34, ubiquitin conjugating enzyme)
- TMC5 (transmembrane channel like 5)
- C2orf81 (chromosome 2 open reading frame 81)
- ACP7 (acid phosphatase 7, tartrate resistant (putative))
- SLC7A14 (solute carrier family 7 member 14)
- APBB3 (amyloid beta precursor protein binding family B member 3)
- NHLH2 (nescient helix-loop-helix 2)
- ZNF789 (zinc finger protein 789)
- PGS1 (phosphatidylglycerophosphate synthase 1)
- NAALADL1 (N-acetylated alpha-linked acidic dipeptidase like 1)
- RTBDN (retbindin)
- GRK7 (G protein-coupled receptor kinase 7)
- TMPRSS7 (transmembrane serine protease 7)
- SPIRE1 (spire type actin nucleation factor 1)
- KLB (klotho beta)
- NBPF10 (NBPF member 10)
- CNNM1 (cyclin and CBS domain divalent metal cation transport mediator 1)
- SVOPL (SVOP like)
- LRRIQ3 (leucine rich repeats and IQ motif containing 3)
- C5orf24 (chromosome 5 open reading frame 24)
- DUSP9 (dual specificity phosphatase 9)
- ACO2 (aconitase 2)
- ELP3 (elongator acetyltransferase complex subunit 3)
- TOP3B (DNA topoisomerase III beta)
- SSR2 (signal sequence receptor subunit 2)
- RPL10 (ribosomal protein L10)
- STIL (STIL centriolar assembly protein)
- ATP1B1 (ATPase Na+/K+ transporting subunit beta 1)
- PLD6 (phospholipase D family member 6)
- CENPK (centromere protein K)
- CBX1 (chromobox 1)
- DNAJC5 (DnaJ heat shock protein family (Hsp40) member C5)
- CHGB (chromogranin B)
- CLCN5 (Cl-/H+ antiporter 5)
- ONECUT2 (one cut homeobox 2)
- GNAO1 (G protein subunit alpha o1)
- CSF2RA (colony stimulating factor 2 receptor subunit alpha)
- KCNK10 (potassium two pore domain channel subfamily K member 10)
- H4C6 (H4 clustered histone 6)
- KIAA1549L (KIAA1549 like)
- NSUN2 (NOP2/Sun RNA methyltransferase 2)
- TMEM255B (transmembrane protein 255B)
- WNT9A (Wnt family member 9A)
- ATF2 (activating transcription factor 2)
- GNL3L (G protein nucleolar 3 like)
- RPL9 (ribosomal protein L9)
- WNK2 (WNK lysine deficient protein kinase 2)
- GOLPH3L (golgi phosphoprotein 3 like)
- FGF22 (fibroblast growth factor 22)
- NRBP2 (nuclear receptor binding protein 2)
- GPR3 (G protein-coupled receptor 3)
- TXNL4A (thioredoxin like 4A)
- ADIPOR2 (adiponectin receptor 2)
- CSTB (cystatin B)
- HNRNPA0 (heterogeneous nuclear ribonucleoprotein A0)
- EMC4 (ER membrane protein complex subunit 4)
- CMC4 (C-X9-C motif containing 4)
- TMEM229A (transmembrane protein 229A)
- RGS20 (regulator of G protein signaling 20)
- SH3BGRL2 (SH3 domain binding glutamate rich protein like 2)
- CNTN4 (contactin 4)
- ACER3 (alkaline ceramidase 3)
- GSE1 (Gse1 coiled-coil protein)
- IFRD2 (interferon related developmental regulator 2)
- CCDC30 (coiled-coil domain containing 30)
- ATP6V0E1 (ATPase H+ transporting V0 subunit e1)
- NPL (N-acetylneuraminate pyruvate lyase)
- EFNA4 (ephrin A4)
- PDPK1 (3-phosphoinositide dependent protein kinase 1)
- UTP4 (UTP4 small subunit processome component)
- ULK4 (unc-51 like kinase 4)
- CD37 (CD37 molecule)
- HMGB2 (high mobility group box 2)
- DNTTIP1 (deoxynucleotidyltransferase terminal interacting protein 1)
- FAM149A (family with sequence similarity 149 member A)
- FANCE (FA complementation group E)
- APOOL (apolipoprotein O like)
- CD58 (CD58 molecule)
- SLC25A51 (solute carrier family 25 member 51)
- ATP6V1G1 (ATPase H+ transporting V1 subunit G1)
- TRAPPC9 (trafficking protein particle complex subunit 9)
- NBPF14 (NBPF member 14)
- SIRT5 (sirtuin 5)
